Interventions Microrna-Chromatin-Mrna Crosstalk Chd1Kd Mrna GSE87511 1
Mus musculus, Enrichr library RNAseq Automatic GEO Signatures Mouse

Study: GSE87511
Set type: genes differentially expressed between conditions of a GEO RNA-seq study

Up-regulated or higher (250):
Pip4p2, GM11168, Tspo, Csrp1, Wdr35, Pmp22, Macf1, AU015836, Plk2, Sec13, Dcdc2a, Hdlbp, Gpr107, Atf3, Dcun1d3, Tmed3, GM10717, Usp34, Egfr, Crisp1, Plekha1, Rnf11, Bst1, Bmp2k, Sh3bgrl2,
Wnk3, Sec61b, Atxn1, Nr6a1, Mavs, Smpd1, Pdlim7, Prim2, Gvin1, Rasa1, Anxa5, Psors1c2, Ube2d2a, Sipa1l1, Lamp1, Dnajc5, Vcpip1, Cpeb4, Tceal5, Tmem41b, Ly6a, Phf20, Kdm5b, Il2rb, Serpinb2,
Slc7a11, Luzp1, Klhl26, Tmed5, Cox4i1, Pik3r3, Naip5, Flnb, Setd7, Atp6v1b2, 9930111J21Rik1, Ube2f, Anxa6, Cnot7, Plat, Myo10, Ndst1, Cfap46, Septin2, Sntb2, Btg3, Amotl1, Syt13, Rnf44, Clcn5,
Arfgef2, Phldb2, Usp29, Ercc5, Apaf1, Tmem71, Myh15, Muc5b, Mapk8ip3, Lamb3, Dcbld2, Cdk18, Dlc1, Iffo2, Aldh1a7, Ccp110, Cacul1, Ampd3, Col22a1, Sprr2g, Cldn4, Shroom2, Syt14, Prr14l, Cgnl1,
Ccnd3, Scube3, Ccnyl1, Blzf1, Rasgrp3, Pak6, Gars1, Dennd2c, Arf4, Nlrc5, Ttc7b, Usp9x, Slc17a6, Cmah, Ulk1, Ankrd50, Il18rap, Creb3, Mrip-ps, Serpinb7, Dlgap4, Pdlim1, Lims1, Unc45a, Arpc1b,
Atp13a3, Ing5, Gxylt1, Aff4, Mthfd2l, Nectin2, Mbnl3, Ccng1, Mkln1, Mgat4a, Mkrn1, Gtf2h1, Sparc, Syt12, C2, Bcl2l14, Actn1, Kdelr3, Tapbp, Usp16, Tmem134, Adam8, Esrp2, Pfkfb3, Cyp2c38,
Trpm7, Slc40a1, Pros1, Pak2, Stard9, GM10720, Mlec, Abcg2, Fgd3, Fam120a, Ctxn1, Zbtb41, Diaph3, Cpox, Lpin1, Pitpnc1, Pcx, Plcxd2, Steep1, Nid1, Dusp9, Atp11c, Lpgat1, Samtor, Slc38a4,
Stk40, Cldn12, Nipa2, Prrg4, Csn3, 9930111J21Rik2, Chd2, Psme2b, Tmem120a, Nabp1, Ppbp, Ppt1, Sh3bp5, Igkv12-89, Eif1ad6, Strn3, Il11, Golm2, Perp, Mettl21e, Il18, Atp8b2, Cep170b, P2rx7, Trappc3,
Lonp1, Rnf14, BC029722, Afp, Rnf138, Psmb6, Pitrm1, Eif4g1, Akirin1, Serpinb1c, Lmcd1, Cyp11a1, Bod1, Ak1, Arap2, Gpbp1l1, Pno1, GM21750, Glipr2, Mbd1, Dlg1, Lpp, Arrdc4, AA414768, Cast,
Stat3, Shroom4, Fyttd1, Fndc10, Arl8a, Tulp4, Sacs, Tmem63b, Rgs5, Cul4b, Coq10b, Slc39a13, Arid4b, Hbs1l, Atosb, Fosl2, Rbl2, Ube2e1, Dsg2, Rbpms2, Cdkl1, Ptgr1, Mical2, Mettl9, Fam13b

Down-regulated or lower (250):
Abca2, Abhd16a, Acaa1a, Adar, Adarb1, Adck5, Add3, Akap8, Aldh16a1, Aldh5a1, Amacr, Amot, Ank, Ankib1, Anln, Anxa8, Apela, Apob, Apoc2, Apoc4, Arnt2, Aspscr1, Atp6v0e, Rad54l, Aurkb,
Axin2, B3gnt3, B430305J03Rik, Bahcc1, Baiap2, Baiap2l2, BB287469, BC048403, Btg1, Calm3, Cand2, Cavin3, Ccnd1, Cdt1, Ceacam1, Cenpv, Cep131, Cep85, Chd1, Chd1l, Chd3, Chmp6, Chn2, Chtf18, Clcf1,
Cldn2, Cnpy3, Cp, Crot, Cryz, Ctsh, Cxcl3, Cxcl5, Cyp1a1, D630003M21Rik, Dagla, Dmkn, Dscc1, E2f4, Eci1, Eif4a-ps4, Eme1, Eno1, Enpp2, Enpp3, Entpd2, Erdr1x, Ezh2, Faap100, Fam222a,
Fer1l6, Fgfr4, Flywch1, Fosl1, Frmd4b, Gaa, Gabpb2, Galk1, Gapdh, Gbp3, Gigyf1, Gimd1, Glod4, Gm10171, Gm14648, Gm20683, Golga7, Gtf2i, Gsr, H1f10, Habp2, Hells, Hmgb2, Hnf4a, Hpgds,
Hr, Hsd3b7, Hsp90ab1, Ihh, Il17rc, Il1rn, Inhbb, Inpp4b, Ints2, Irf2bp2, Jrk, Kctd15, Kctd2, Khdrbs3, Kirrel3, Klf4, Krt14, Krt18, Krt19, Krt7, Lemd3, Lgals2, Lgalsl, Lgr5, Lig1,
Lmnb2, Lrp8, Ltbp4, Mafb, Map2k6, MARC2, Mcm2, Mcm3, Mcm5, Mcm6, Mcm7, Met, Mgst1, Mlh1, Mndal, Mocs1, Mogs, Msh2, Mtch1, Mtfp1, N4bp3, Nadsyn1, Nbeal2, Nek8, Nelfcd,
Nenf, Neurl1b, Nfib, Nfic, Nfyb, Nhs, Nlgn2, Notum, Nprl3, Nptn, Nrn1, Nrp2, Nt5c, Nup210, Os9, Ott, Parp12, Pcnt, Pcsk9, Pdxk, Pglyrp1, Phgdh, Pih1d1, Pklr, Plk1,
Podxl, Pola2, Pold1, Pold2, Ppargc1b, Ppp1r35, Prim1, Proser1, Prxl2a, Psrc1, Ptgfrn, Ptgs1, Ptms, Pwp2, Pwwp3a, Rabggtb, Rad23b, Rad50, Rad54b, Rdh10, Recql4, Rere, Rhbdd2, Rhox5, Rp1,
Rps12-ps3, Rps20, Rps21, Samm50, Sardh, Selenon, Serpinb11, Spp1, Sgsh, Sigirr, Sinhcaf, Skp2, Slc25a23, Slc29a1, Slc7a2, Slco2a1, Smim15, Spats2l, Srsf2, Strbp, Suclg2, Sun2, Tcf3, Tenm3, Tff1,
Tgfb1, Tgfbi, Them6, Thoc5, Timeless, Timp3, Tipin, Tlcd1, Tmpo, Tmx2, Tnrc18, Tom1l1, Tonsl, Trbc1, Ttf2, Tubgcp4, Uhrf1, Vars1, Vill, Vopp1, Zc3hc1, Zfp36l2, Zfp414, Zfp422, Zfp746
